# BLVRA

Organism: Homo sapiens
Source: Harmonizome dataset LINCS L1000 CMAP CRISPR Knockout Consensus Signatures
Set type: gene perturbation
Association: gene-gene associations by differential expression of gene A following perturbation of gene B
Measurement: gene expression by L1000 assay

biliverdin reductase A. The protein encoded by this gene belongs to the biliverdin reductase family, members of which catalyze the conversion of biliverdin to bilirubin in the presence of NADPH or NADH. Mutations in this gene are associated with hyperbiliverdinemia. Alternatively spliced transcript variants have been found for this gene. [provided by RefSeq, Dec 2011] (NCBI Entrez Gene Database, 644)

Increased expression (250):
GAPDH, MET, NFATC3, SIRT3, CXCL14, NPY1R, BMP2, ADIRF, BAMBI, SPINK1, RGS5, PGGHG, LIMCH1, ID1, CXCL9, KIF14, SMARCC2, PTK2, POU2AF1, NAV2, TIMP3, UBE2G2, GABBR1, NES, CCNL2,
FERMT1, ETS2, ACSL5, SLC7A5, PEBP1, METRN, SLC38A1, PILRB, SNRNP70, CA12, SLC75A1, G0S2, ZDHHC6, PLAAT3, GSTP1, CHST2, HMGB1, PALLD, SLCO4A1, ANXA3, DDAH1, CHKB, SLC37A4, RRBP1, SNX1,
CDK5RAP3, HNRNPA3, ACTN4, DUOX2, ADGRF5, CTBP2, SETD5, CEACAM6, PTCH1, CBR4, PLK1, RUFY3, DKFZP586I1420, CD320, PKD1P1, STC2, MAN2A1, DKK1, DOCK9, CREB3L2, NPIPA1, C7, SLC6A14, KLRK1, GOLGA8A,
HNRNPM, MCAM, BGN, GATA6, LSS, AHCYL1, INPPL1, BRD4, ARMCX2, PCDH17, KANK2, PNN, PLVAP, DNMT1, HDAC6, AZU1, DGKD, RBM47, SMAD7, RBM26, STUB1, CLC, SEC14L1, JADE1, SPG7,
CPS1, TBL1X, ZMYND8, GSTA1, CNTN1, SLCO1B3, CHD9, HSPB8, EFHD1, ARID1A, CBX5, HNRNPA2B1, FUBP1, TESC, FSTL1, NKTR, RALGDS, RBM34, KAZN, SEL1L3, ENTREP1, CDH11, DVL1, CENPE, DYNC1LI2,
EPB41L4B, GOLGA8H, RPS26, PGBD5, UPF3A, CDC25B, ZBTB7A, MAN1A2, NSMF, LUC7L3, SLC24A3, VPS28, OLFM4, NFIB, SKIC2, KPNB1, KANK1, COL4A3, GLG1, FRZB, PLCB4, PLS3, RHOB, MED13, XIC,
VEGFA, ZNF395, PRG2, NKG7, NSD2, SOX9, PTPN11, FUS, GTSE1, JAG1, ANP32E, TPST2, SRRM2, GNA11, CIT, DOK4, MGP, LHFPL6, GOLIM4, SUGP2, MSN, TNPO3, LRP8, SERPINB5, FAM120A,
PAX5, TCF4, RAPSN, NISCH, EZR, STK26, DDR2, PNISR, INSR, ADARB1, AKAP1, SEC62, EPS8L2, CELF1, HGS, RFTN1, BST2, TLE1, ACTC1, PRKD2, KIF5B, CPE, PAPOLA, THOC2, CBX1,
HNRNPA1, PURA, FASN, HNRNPH3, CCN2, TBX3, LCAT, PDGFRB, TTC3, HECTD4, AMIGO2, MXRA7, DUS1L, KMT2A, PRDX2, TNK2, ANXA10, CD74, ELP1, LRP4, SLC39A14, MAP2K2, SLC25A6, ITPR3, SEPTIN2,
NTRK2, BAHCC1, SNX5, PLEC, SUCLG2, CDA, SRC, KHSRP, AGT, LGALS1, TBCD, PLEK2, KCNQ2, CAMKK2, DAAM2, NAP1L4, P4HB, PHKA2, TNIK, CNN3, ABCA2, ITGA6, CHD4, MAPK8IP3, HSPA1A

Decreased expression (249):
BLVRA, MAL, EIF5A, MME, PITX3, MAGEA3, PRAME, TNFSF4, MMP1, IL1R1, CSTA, FCER1A, WFDC2, PRKAR2B, MLF1, STEAP1, ATF3, HLA-DQA1, LGALS13, CPVL, TNFAIP3, NEDD9, RGS10, EMX2, DPYD,
LPAR6, DLK1, GOLT1B, TUBB2A, RGS1, MREG, TMEM158, FKBP1B, PTGER4, CASP2, BCL2A1, AQP3, DHRS2, ISG20, MGAT4A, MSMB, SRPX2, GLOD4, TYRP1, CDH6, CCL20, FXYD3, MDK, RPS4Y1, SRPX,
DDX11, CXCR4, CEMIP, MUC16, S100A7, PERP, FOSL2, CLGN, SOSTDC1, SNX10, ROBO1, RTN1, CHI3L1, FYB1, SERPINF1, COG7, NRCAM, LAMA4, PPP2R3C, IFRD1, FCGBP, NNMT, SELL, CD1E, CASP4,
SYNGR3, GPR183, LEF1, PHLDA2, TNFAIP8, AKAP12, C1QTNF3, IL1RN, FGL2, SLC22A4, ARHGAP15, C1orf54, CD9, GMPR, THBS2, ACP3, CLDN8, IFI6, ELOVL2, BHLHE41, SNCA, CHN2, SLC38A6, TSPYL5, QKI,
PRKD1, PRKACB, IGF2BP3, KRT5, ZNF652, LCN2, SAR1B, LIMK2, CPD, GPNMB, ARRB2, EAPP, VAMP5, GYPC, CMAHP, EGFL6, EFHC2, RLN1, MYO5A, FBN2, SPON1, CD83, DCN, PI3, MS4A4A,
MOXD1, SLC12A2, PLA2G2A, RAB8B, CXCL8, CTSK, TRIM36, EPYC, KLK6, CARMIL1, NRIP3, SLPI, BEX4, BIRC3, CLEC4A, PLCB1, RNF125, HOXB7, H2AC25, TFAP2C, UBFD1, ALDH1A1, LAGE3, NOX4, S100B,
CD59, TFPI, COQ8A, CCR7, TMSB15A, BMP7, CTBS, JUNB, PRPF4, NDN, CNIH1, CNR1, FAR2, MAGEA12, SRD5A1, SLC31A1, CYBRD1, MAFF, TSPAN6, BCAT1, AHNAK2, IER5, PLXNC1, IL1R2, ETNK1,
KRT23, CHI3L2, TRIM38, CETN2, HPGDS, CRIPT, ST18, THBS1, TUFT1, DNTT, FZD6, PITPNC1, GCA, EMP1, LAMP3, POLB, EIF5, TWIST1, SOD2, TAC1, MX2, EVI2A, ANXA11, RRAGD, RNASE6,
ANPEP, OTULINL, ITGA4, NIBAN1, STIMATE, ANG, NANS, ALDH3B2, SLC35A3, APOC2, NREP, FABP7, PUF60, CYCS, FGF13, TMEM14B, GALNT12, MMP7, TFDP2, KRT15, MYO1C, CRYBG1, TKTL1, COL10A1, ZNF410,
GUSBP3, LGALS9, ADPRM, SLC48A1, IL27RA, ITGA5, CYTL1, RIPOR2, ST14, AQP9, ZNF226, NRN1, ATG101, NDP, TFEC, PELI2, ALOX15B, TBC1D8, SAMSN1, DCT, LACTB2, SGCE, CLCA4, ATP2B1

Link: https://ncbi.nlm.nih.gov/gene/644
